FGFR2_activemutant_59_GSE17916
Homo sapiens, Enrichr library Kinase Perturbations from GEO

Study: GSE17916
Set type: genes differentially expressed after knockdown, knockout, mutation or overexpression of the named gene
Resource: http://www.ncbi.nlm.nih.gov/geo/

Up-regulated or higher (300):
ACADS ACSL6 ACTR1B ADAMTSL4 AGPAT2 AHCYL1 AKAP7 ALDH1L1 ALDH2 ALG10 ALPK2 ALPK3 AMIGO3 ANKRD53 APP AQP11 AQP5 ARHGEF9 ARL13B ARSK ASAH2 ASPM ASTN1 ATF7IP ATG9A
ATOH1 ATP6V1C1 ATP6V1G3 BAP1 BRD7 C19orf44 CA4 CA5A CABP7 CADPS CALB1 CAMK2B CAND2 CARHSP1 CARTPT CBX8 CC2D2A CCDC169-SOHLH2 CDH9 CECR2 CENPE CFAP141 CFAP184 CFAP20DC CFAP263
CFDP1 CGNL1 CHN2 CHRNA4 CHST10 CNOT12 COPA COPS7B CPLX2 CPN2 CPT1B CPZ CRB2 CREB5 CYB5R4 CYBRD1 CYP2C8 CYP4A11 DACH2 DCPH1 DDC DDX28 DEFB119 DMXL2 DNAJC17
DOCK4 DSG2 DTNB DTNBP1 E2F4 EEF1B2 EFNA4 EIF5A EPHA2 ERC2 ERGIC1 ETNK1 EXT1 FBXL2 FCGR1A FGF17 FGFR4 FKBP11 FKBP8 FOXA3 FZD7 GCNT3 GDF3 GFOD2 GIMAP1-GIMAP5
GIT2 GJB5 GML GNG12 GOLGA3 GOT1 GP1BA GTPBP8 GUK1 HAPLN1 HEMK1 HIBCH HIKESHI HIVEP1 HSD17B12 HSD17B8 HSPB8 IFIT2 IFNGR2 IFT38 IFT70A IFT88 IGF2BP2 IGF2R IL18BP
IMPA2 ING3 IPO9 ISL1 KCNJ12 KIF11 KIF3A KIT KLK3 KLRG2 KNTC1 KRT75 LGI1 LOC728392 MAT1A MATN3 MBD3 MESD MITD1 MON1B MRNIP MRPS35 MS4A10 MSN MSTN
MTA3 MXD4 MYH8 MYL2 MYL4 MYL7 MYRIP MYT1L NACA NAT14 NAT8B NCAM1 NECAP2 NEGR1 NHERF4 NKX6-1 NOL7 NOPCHAP1 NOTCH4 NRK NRXN1 NT5DC2 NTHL1 NXF1 NXPH1
ODAD1 ONECUT1 OPLAH OR1A1 OR2L13 OR52N4 OR5M3 PAIP2B PALM PCCA PCDH8 PCDHGA7 PDE6D PDSS1 PDZK1 PECR PEX13 PGBD5 PGC PGLYRP1 PGM3 PIK3R2 PLA2G3 PLA2G6 PLXNC1
PNMA3 POLE POLR2E PPARGC1A PPIF PPP1R14D PPP1R1A PPP2R5B PRCC PRKCI PRKCSH PRORP PRR14 PRR15 PSAP PSMG2 PTGIS PTPRF PTPRR PUM3 PYGL RAB5A RAB6B RABGAP1L RACGAP1
RASGEF1A RBP2 RFC5 RGS9 RHBDF1 RNPC3 RP2 RPL27A RPS5 RPS6KA2 RSBN1L RXRG S100A16 SCAMP5 SCG2 SERTAD3 SESN1 SFRP5 SFXN5 SGSH SGSM2 SH2D1A SHMT1 SLC12A8 SLC35A1
SLC8A1 SLC9A7 SMARCE1 SMPD2 SMTN SNX14 SOX13 SPAG4 SPDEF SPHK2 SPMIP5 SRFBP1 SRPRA STAM STAT1 SYNGR3 SYT14 TBC1D23 TCEA3 TCP11L1 TCTA TIMM10 TMEM106B TMEM131 TMTC1
TPM3 TPR TPT1 TRAPPC6B TRIM31 TROAP TRPM3 TSPYL5 TTLL1 TTN TUBB2A TUBG2 TUBGCP2 TXLNB UACA UHRF2 UNC13A UPK1B VCL VXN XRCC3 YIPF1 ZNF22 ZNF282 ZNHIT3

Down-regulated or lower (300):
ACAA2, ACOT4, ACTR3, ADAMTSL5, ADPRS, AGMAT, AGPS, AGTPBP1, AK1, AKR1B10, AMD1, ANXA2, AOC3, APOBEC2, ARHGEF16, ARHGEF18, ARL10, ARMCX4, ATF5, ATG16L1, ATP5IF1, ATP6V0A2, AVPI1, B3GNT2, BNIP2,
BTD, C1QTNF5, C1QTNF6, C3orf18, C8orf33, CA11, CA7, CAMKK2, CCDC33, CCNE2, CCT5, CD151, CDC6, CDK2, CDK2AP1, CDS2, CFAP95, CHFR, CIMIP1, CISD1, CNOT4, COXFA4, CPNE5, CPXM2, CRNKL1,
CRYGS, CSNK2B, CTSB, CYLD, CYP7B1, DAZAP2, DCLRE1C, DDX31, DEGS1, DENND1B, DERL2, DHRS7B, DICER1, DNAI2, DNAJC1, DPH1, DPP9, DRAP1, DTX1, DTYMK, EFL1, EML5, ENPP4, EPN2, ERBB2,
EXT2, FADS3, FBXO24, FBXO33, FGF11, FGL1, FLT1, FOXP3, FOXRED1, FUBP3, FUT2, FXYD5, GPR160, GSTCD, H2AX, H6PD, HAGH, HDAC1, HELB, HES2, HIPK2, HLA-DOA, HOMER3, HSPA14, HYAL3,
IFI35, IL10, IL10RA, IL12RB1, ING2, INTS5, ISLR, KIF1C, KIF3B, KLK5, LAIR1, LAMP1, LAMP2, LGMN, LHX6, LNX2, LRRFIP1, LRWD1, LSG1, LTO1, LVRN, LY6E, LYRM7, MAGI2, MCOLN1,
MCTS1, ME2, MED1, MIA3, MICAL2, MLLT6, MMP17, MORF4L1, MOXD1, MRPS2, MSI1, MTA1, MTMR10, NADSYN1, NCF2, NCOA1, NDEL1, NDST2, NEDD9, NF2, NFIC, NFKBIE, NFYB, NIPA1, NIPBL,
NLK, NMB, NOXA1, NPY, NR1D1, NR1I3, NSD3, NTNG1, OR10G9, OR2B11, OR2B2, OR52B2, OR52W1, OR5B21, OR6C2, OR6C76, OR6P1, P2RX1, P2RX5, P2RY6, PANX1, PARP16, PAX7, PCDHA10, PCDHB11,
PCNX3, PCSK4, PDGFRL, PDZD7, PGK2, PHF13, PISD, PITPNM3, PLA2G2D, PLAAT5, PMP22, POLD3, POLR2G, PPFIA1, PPIL3, PPP4R3B, PRAP1, PRG2, PRKAR2A, PRTN3, PSMB4, PSME4, PSPN, PTEN, PTGER4,
PTPN14, PTPN5, RAB9A, RAI14, RNASEL, RNF7, RPL27, RPS13, RPS21, RPS23, RPS27A, RPS7, RWDD2B, SEC24D, SECISBP2, SEMA6C, SERPINA3, SGCE, SHARPIN, SHC4, SIRT7, SKI, SLC23A1, SLC30A1, SLC43A2,
SLC4A11, SLC6A6, SLC6A9, SLC9A9, SLCO3A1, SLIT3, SLITRK6, SNAPC1, SPAG16, SPATA20, SPDYA, SPECC1, SPEG, SPIN1, SPINDOC, SPNS2, SRD5A2, SRXN1, SSBP3, SSU72, STAM2, STX17, STXBP5, SULF2, SUOX,
SURF4, TAF7L, TALDO1, TANC1, TAOK1, TBCB, TBCCD1, TDRD7, TECTA, TERF2IP, TEX44, TGFBR2, TGM5, THAP11, THEM4, TIGAR, TIMM17A, TIMP1, TLK2, TMEM120A, TMOD3, TNFAIP3, TNFRSF10A, TOM1, TRAFD1,
TRAPPC2L, TREM2, TRIM35, TRIM62, TRIM67, TRPV4, TSPAN33, UBE2A, UMPS, UPF1, USP42, UXT, VPS18, VPS25, WDFY3, ZDHHC4, ZFP36L1, ZFPL1, ZFYVE19, ZNF318, ZNF454, ZNF48, ZNF639, ZNF778, ZNHIT1
